Anti-HBsAg (hepatitis B virus surface antigen) expression genes in HepG2-NTCP1 HBV Cas9
Homo sapiens, BioGRID ORCS

authors stained Hep-G2(HBV) cells with an HBsAg antibody and sorted into high HBsAg and low HBsAg populations|enrichment of sgRNA-targeted genes was compared between populations expressing low and high levels of HBsAg.  This analysis identified 38 genes that appeared to inhibit HBsAg expression ("anti-HBsAg")

Cells: HepG2-NTCP1 HBV Cas9 (Hepatitis B virus genome integrated cell line)
Setup: Timecourse, 10 Days
Phenotype: response to virus
Library: CRISPRn (Helliwell, 2018) (CRISPRn, knockout, Cas9)
Format: Pool, phenotype screen
Genes scored: 19049
Analysis: RSA
Hit criterion: Score.1 (Log2) > 1.0 AND Score.2 (RSA) < -4.94
Study: Hyrina A (2019), PMID 31801065

Hits (38):
- MLST8 (MTOR associated protein MLST8): Log2 2.51
- SLC30A1 (solute carrier family 30 member 1): Log2 2.04
- UBE2G2 (ubiquitin conjugating enzyme E2 G2): Log2 2.02
- MAPKAP1 (MAPK associated protein 1): Log2 1.96
- UBE2J2 (ubiquitin conjugating enzyme E2 J2): Log2 1.79
- LMAN1 (lectin, mannose binding 1): Log2 1.78
- RNF139 (ring finger protein 139): Log2 1.68
- PAPOLA (poly(A) polymerase alpha): Log2 1.67
- HSD17B12 (hydroxysteroid 17-beta dehydrogenase 12): Log2 1.55
- EGLN1 (egl-9 family hypoxia inducible factor 1): Log2 1.51
- TNPO1 (transportin 1): Log2 1.36
- PIK3CA (phosphatidylinositol-4,5-bisphosphate 3-kinase catalytic subunit alpha): Log2 1.33
- AASDHPPT (aminoadipate-semialdehyde dehydrogenase-phosphopantetheinyl transferase): Log2 1.29
- TUT4 (terminal uridylyl transferase 4): Log2 1.28
- AUP1 (AUP1 lipid droplet regulating VLDL assembly factor): Log2 1.25
- UBE2J1 (ubiquitin conjugating enzyme E2 J1): Log2 1.25
- CLCC1 (chloride channel CLIC like 1): Log2 1.24
- YTHDF2 (YTH N6-methyladenosine RNA binding protein F2): Log2 1.24
- NCOR1 (nuclear receptor corepressor 1): Log2 1.24
- MIOS (meiosis regulator for oocyte development): Log2 1.23
- GATA6 (GATA binding protein 6): Log2 1.23
- CCNC (cyclin C): Log2 1.15
- WDR24 (WD repeat domain 24): Log2 1.14
- SIK3 (SIK family kinase 3): Log2 1.12
- LUC7L2 (LUC7 like 2, pre-mRNA splicing factor): Log2 1.09
- CUL2 (cullin 2): Log2 1.08
- DUSP6 (dual specificity phosphatase 6): Log2 1.08
- MTOR (mechanistic target of rapamycin kinase): Log2 1.08
- NSFL1C (NSFL1 cofactor): Log2 1.08
- DCAF7 (DDB1 and CUL4 associated factor 7): Log2 1.07
- EP300 (EP300 lysine acetyltransferase): Log2 1.06
- EMC2 (ER membrane protein complex subunit 2): Log2 1.06
- GDI2 (GDP dissociation inhibitor 2): Log2 1.06
- SPTY2D1 (SPT2 chromatin protein domain containing 1): Log2 1.04
- MTA2 (metastasis associated 1 family member 2): Log2 1.03
- RICTOR (RPTOR independent companion of MTOR complex 2): Log2 1.02
- TNFAIP8L2-SCNM1 (TNFAIP8L2-SCNM1 readthrough): Log2 1.02
- PPME1 (protein phosphatase methylesterase 1): Log2 1
